Organism: Homo sapiens
Source: Enrichr library LINCS L1000 CRISPR KO Consensus Sigs
Set type: genes differentially expressed after knockdown, knockout, mutation or overexpression of the named gene
Resource: https://maayanlab.cloud/sigcom-lincs/#/Download

Up-regulated or higher (241):
A2M ABAT ABCC3 ABCG1 ABHD2 ABLIM3 ACKR3 ACTA1 ACTG2 ADH5 AHCY AHSG ALDH2 ALDH3A1 ALDH3A2 ALOX5AP AMDHD2 ANOS1 AOC3 AOPEP APOA2 APOC2 APOE AQP3 ARG2
ARHGAP44 ARHGAP45 ARHGEF6 ATP1A2 ATP2A2 BCAS1 BCHE BCL3 BPHL BST2 C1R C1S C2 C3 CBS CD3D CD93 CDKN2C CEBPA CES1 CES2 CFI CHCHD7 CHMP4A CHN2
CKB CKM CLEC11A CLEC2B CNPY3 COL16A1 COL18A1 COL7A1 COLEC12 COQ8A CP CPM CST3 CTSH CXCL14 DEAF1 DES DIPK1A DYNC1H1 ENO2 ENO3 ENPP2 EPHX1 ERBB3 ESRP2
ETS2 F2R FABP5 FADS1 FADS2 FAM169A FBXO11 FCGBP FCGRT FGG FLNA FN1 FOCAD FOXF1 FRS2 FTH1 FUS FXYD6 FZD5 GCLC GGH GLUL GNAS GSR HAMP
HDGF HLA-DQA1 HLF HNMT HSD17B6 HSP90B1 HSPE1 HSPG2 ID1 ID3 IFITM1 IFITM3 IGFBP1 INAVA IQGAP2 IRF8 ITGB1BP1 ITIH2 ITM2A ITM2C KANK2 KCND3 KIAA0232 LDB2 LEFTY1
LGALS1 LIMCH1 LPCAT1 LPP LSM5 MAOA MAPKAPK2 MECOM MEF2C MET MLF1 MPDZ MSX1 MYH3 MYOT NELL2 NETO2 NFATC3 NINL NMU NPEPL1 NPTXR NRN1 NVL OBSL1
ORM1 P3H2 P4HB PALLD PCGF2 PCP4 PDE3B PEG3 PER2 PER3 PGC PIR PLA2G2A PLAC8 PLD3 PLLP PLPPR1 PLTP PMEPA1 POLR2L PPP1R13B PRKCB PRKDC PSMA7 PTP4A3
PYGL RABGAP1 RALGAPA1 RAMP1 RARRES2 RBP1 REEP1 RGCC RNF130 RNH1 RPN2 RXRA S100A2 SAE1 SCNN1A SELENBP1 SELENOP SELENOW SEMA3B SERPINF1 SETBP1 SFTPA2 SFTPB SH3BGR SIGIRR
SIX1 SLC35E3 SLC4A4 SLC7A11 SLN SLPI SNRPD1 SORBS1 SORBS3 SPARCL1 SRF STAT5B STEAP3 STON1 SULT1A1 SULT1A2 SYNGR3 TAGLN2 TALDO1 TBCD TF TGFBI TGM2 TIMP3 TMEM176B
TMSB15A TNNC1 TNNC2 TNS3 TOMM20 TPM4 TRPM4 TSPAN4 TSPAN7 TTC3 TTN TUBA4A TXN TYROBP VWF ZNF106

Down-regulated or lower (245):
AADAC, ACE2, ADAM12, ADAMTS1, ADD3, ADGRG6, ADIRF, AKT3, ALCAM, ALDOB, ALG8, ANO3, ARG1, ARHGAP29, ARHGEF28, ARMCX1, ASXL2, ATG101, ATP10A, ATP10D, ATP6V1D, AZGP1, BAZ2B, BBOX1, BCL2A1,
BICC1, BPI, BTG1, BTG3, CA12, CALHM2, CAMP, CANT1, CARMIL1, CBR3, CCDC86, CCNE2, CCNG2, CD38, CD48, CD96, CDC42EP3, CEACAM8, CEP57, CHAC1, CHGB, CHIC2, CIAO3, CKS2, CLC,
CLDN10, CLDN8, CLGN, CLIC3, COL2A1, COMMD8, CPA3, CPA4, CPB1, CREB1, CRISP3, CTBP2, CTSS, CXCL11, CXCL12, CYCS, CYP11B1, CYP17A1, DAB2, DEFA4, DEPTOR, DKK1, DPP4, DUSP5, E2F2,
ELF5, EPB41L3, EVI2A, FABP4, FMO1, FOXC1, FXYD2, FXYD3, FZD6, GALNT14, GALNT3, GAS1, GATM, GBA3, GCA, GCH1, GJA1, GLS, GMPR, GPER1, GPM6B, GRAMD2B, GREM1, GSTA1, GSTK1,
GULP1, HDAC9, HMGCS2, HOXC6, HOXD1, HSD3B2, HSPA6, ICA1, IFIT3, IKBKE, IL1B, IL33R, IRF4, ITFG1, KLK5, KRT23, KRT81, LHFPL2, LIMS1, LPAR6, LRRN3, LTF, LXN, LY96, MAMLD1,
MAN1A1, MAP3K5, MAP7, MAPK13, MCTP1, MCUB, MED17, MEIS2, MERTK, MFAP3L, MFAP5, MGAM, MGAT2, MME, MPO, MRPS2, MTCL1, NAV3, NFATC4, NMI, NOTCH2, PAEP, PAK1, PAPSS2, PCK1,
PCNA, PDGFRA, PDZK1, PDZK1IP1, PEG10, PELI1, PIP, PLAGL1, PLCL2, PLIN2, PLK2, PLXNC1, PRG2, PROM1, PTX3, PXDN, QPCT, RAB11A, RAB8A, RAPGEF5, RARRES1, RCN1, REN, RFX5, RGS4,
RHOB, RND3, RNF6, ROBO1, ROPN1B, RPS17, RRAGD, RTP4, S100A12, S100A7, S100A9, S100P, SAR1B, SCGB1D2, SCGB2A2, SEC14L1, SERPINE2, SFRP1, SGCE, SGK1, SIRPA, SLC17A3, SLC25A37, SLC27A2, SLC44A4,
SLC5A1, SOCS2, SOX9, SPP1, SPRY2, STAT4, STK10, STUB1, SUPV3L1, TCN1, TEX30, TFAP2C, TFF1, TIAM1, TLE4, TMEM106B, TMEM158, TNFAIP6, TNIK, TOB1, TP53I3, TPBG, TPD52L1, TPSAB1, TPSB2,
TRIB2, TRIM38, TSC22D1, TXNDC9, TYMS, UGCG, VCAM1, VEGFC, VNN2, VTCN1, WASHC4, WDTC1, WIPI1, YME1L1, ZBTB18, ZBTB20, ZFAND6, ZNF264, ZNF586, ZNF91

Set: MAP4K1 ACTN4
